# Dihydroartemisinin_NCI-H2122

Organism: Homo sapiens
Source: Harmonizome dataset Tahoe Therapeutics Tahoe 100M Perturbation Atlas
Set type: drug perturbation
Association: gene-drug perturbation associations by differential expression of gene following drug perturbation
Measurement: gene expression by RNA-seq

Dihydroartemisinin perturbation in NCI-H2122 cell line (Tahoe Therapeutics)

Increased expression (100):
- NDRG1 (N-myc downstream regulated 1)
- UBR5 (ubiquitin protein ligase E3 component n-recognin 5)
- ITGB1 (integrin subunit beta 1)
- BHLHE40 (basic helix-loop-helix family member e40)
- OGA (O-GlcNAcase)
- MYH9 (myosin heavy chain 9)
- CANX (calnexin)
- PSME4 (proteasome activator subunit 4)
- LDHA (lactate dehydrogenase A)
- MT2A (metallothionein 2A)
- DLG1 (discs large MAGUK scaffold protein 1)
- GRB10 (growth factor receptor bound protein 10)
- RPS3 (ribosomal protein S3)
- PGK1 (phosphoglycerate kinase 1)
- TPT1 (tumor protein, translationally-controlled 1)
- RASA2 (RAS p21 protein activator 2)
- GMDS (GDP-mannose 4,6-dehydratase)
- DSCAM (DS cell adhesion molecule)
- TNRC6A (trinucleotide repeat containing adaptor 6A)
- HSP90AA1 (heat shock protein 90 alpha family class A member 1)
- PEG10 (paternally expressed 10)
- ELL2 (elongation factor for RNA polymerase II 2)
- GAPDH (glyceraldehyde-3-phosphate dehydrogenase)
- FRY (FRY microtubule binding protein)
- RBM39 (RNA binding motif protein 39)
- RREB1 (ras responsive element binding protein 1)
- FAM13A (family with sequence similarity 13 member A)
- MATR3 (matrin 3)
- SRRM2 (serine/arginine repetitive matrix 2)
- SPTBN1 (spectrin beta, non-erythrocytic 1)
- YWHAG (tyrosine 3-monooxygenase/tryptophan 5-monooxygenase activation protein gamma)
- NUP58 (nucleoporin 58)
- YWHAZ (tyrosine 3-monooxygenase/tryptophan 5-monooxygenase activation protein zeta)
- PPP1R15A (protein phosphatase 1 regulatory subunit 15A)
- IGF2 (insulin like growth factor 2)
- WDFY2 (WD repeat and FYVE domain containing 2)
- PTK2 (protein tyrosine kinase 2)
- PPFIBP1 (PPFIB scaffold protein 1)
- ITGA5 (integrin subunit alpha 5)
- ERRFI1 (ERBB receptor feedback inhibitor 1)
- TM9SF3 (transmembrane 9 superfamily member 3)
- FNDC3B (fibronectin type III domain containing 3B)
- PPP2R2A (protein phosphatase 2 regulatory subunit Balpha)
- NUCKS1 (nuclear casein kinase and cyclin dependent kinase substrate 1)
- NFAT5 (nuclear factor of activated T cells 5)
- PRKCA (protein kinase C alpha)
- NFKBIA (NFKB inhibitor alpha)
- DCBLD2 (discoidin, CUB and LCCL domain containing 2)
- NCOA3 (nuclear receptor coactivator 3)
- GSK3B (glycogen synthase kinase 3 beta)
- OLA1 (Obg like ATPase 1)
- MDM2 (MDM2 proto-oncogene)
- MYOF (myoferlin)
- PARD3 (par-3 family cell polarity regulator)
- KANSL1 (KAT8 regulatory NSL complex subunit 1)
- TRIO (trio Rho guanine nucleotide exchange factor)
- P4HA1 (prolyl 4-hydroxylase subunit alpha 1)
- RAD23B (RAD23 nucleotide excision repair protein B)
- PKM (pyruvate kinase M1/2)
- KMT2C (lysine methyltransferase 2C)
- PPP1CB (protein phosphatase 1 catalytic subunit beta)
- GOLGA4 (golgin A4)
- HNRNPR (heterogeneous nuclear ribonucleoprotein R)
- EIF3E (eukaryotic translation initiation factor 3 subunit E)
- PSD3 (pleckstrin and Sec7 domain containing 3)
- USP24 (ubiquitin specific peptidase 24)
- HSP90AB1 (heat shock protein 90 alpha family class B member 1)
- EPS8 (EGFR pathway substrate 8, signaling adaptor)
- AKAP12 (A-kinase anchoring protein 12)
- DCAF8 (DDB1 and CUL4 associated factor 8)
- TRA2A (transformer 2 alpha homolog)
- PRRC2C (proline rich coiled-coil 2C)
- MARCHF6 (membrane associated ring-CH-type finger 6)
- NAP1L1 (nucleosome assembly protein 1 like 1)
- KMT2E (lysine methyltransferase 2E (inactive))
- RAB1A (RAB1A, member RAS oncogene family)
- SLTM (SAFB like transcription modulator)
- PLOD2 (procollagen-lysine,2-oxoglutarate 5-dioxygenase 2)
- SIPA1L3 (signal induced proliferation associated 1 like 3)
- NALF1 (NALCN channel auxiliary factor 1)
- LRBA (LPS responsive beige-like anchor protein)
- YTHDC1 (YTH N6-methyladenosine RNA binding protein C1)
- PSMD14 (proteasome 26S subunit, non-ATPase 14)
- AGAP1 (ArfGAP with GTPase domain, ankyrin repeat and PH domain 1)
- MED13L (mediator complex subunit 13L)
- KLF6 (KLF transcription factor 6)
- TCF7L2 (transcription factor 7 like 2)
- CCNK (cyclin K)
- RPL23 (ribosomal protein L23)
- PUM2 (pumilio RNA binding family member 2)
- AKAP9 (A-kinase anchoring protein 9)
- PLEC (plectin)
- ERC2 (ELKS/RAB6-interacting/CAST family member 2)
- ETV3 (ETS variant transcription factor 3)
- HSPA9 (heat shock protein family A (Hsp70) member 9)
- FTH1 (ferritin heavy chain 1)
- LOC102724023 (glutamine amidotransferase class 1 domain containing 3B)
- EIF3H (eukaryotic translation initiation factor 3 subunit H)
- FRS2 (fibroblast growth factor receptor substrate 2)
- NPM1 (nucleophosmin 1)

Decreased expression (100):
FN1 SEMA3C PITPNC1 LMO7 PDE10A GBE1 PDE4D NKD1 NAMPT MCTP1 ATP2C2 DST ZFAND3 ZNF638 BACE2 CD55 SMURF1 SAMD4A ERO1A CEMIP RUNX1 ROBO2 KYNU ASPH KRT17
NR3C1 SLC38A1 MYCBP2 BRWD1 CXCL8 BNIP3L MYO1E ITGA2 MUC16 ANKHD1 SVIL ANXA2 GNAQ GOLGB1 TBC1D8 NCOR1 HERC4 TM4SF1 ZEB1 USP33 INSIG1 RPS6 PTPN12 AKAP13 SEPTIN7
LPP BZW1 MGAT5 JMJD1C RPLP1 STAU1 ANKRD17 VIM PEAK1 CEACAM6 SRPK2 TMSB10 GPRC5A LMAN1 RTN4 PDPK1 OSBPL8 TXNRD1 STC1 ZSWIM6 OSMR AGO3 CMIP ATOSA MACF1
ASCC3 ASH1L LAMB3 RNF145 EXT1 RPS19 KIF5B HNRNPU CSNK1A1 BIRC6 ZNF292 FNIP1 RPS12 PCBP2 PDLIM5 SMYD3 RRAS2 HELZ APLP2 RPL8 IGF1R ACTG1 ARFGEF2 MEF2A NAV3
